DLX5_Deficiency_GDS4443_356_mouse_E10.5 embryos otic vesicle
Mus musculus (genes given as human orthologs), Harmonizome dataset GEO Signatures of Differentially Expressed Genes for Gene Perturbations

Study: GDS4443
Link: http://www.ncbi.nlm.nih.gov/geo/query/acc.cgi?acc=GDS4443
Set type: gene perturbation
Association: gene-gene associations by differential expression of gene A following perturbation of gene B
Measurement: gene expression by microarray

Increased expression (193):
ABCB8, ACAT2, ACO1, ACRBP, ACTR3B, ADAMTS15, ADCY8, ALAD, ALAS2, ALDH1A3, AMPH, ANTXR1, ARFGEF3, ARHGEF3, ARTN, ASB17, ASNS, ASPA, BDNF, BLVRB, BMP6, BRD3, BSDC1, CAMSAP1, CAPG,
CBLN1, CCDC122, CCT2, CD226, CDKN2B, CEL, CENPO, CEP290, CHAC1, CHRAC1, CKS2, CLEC6A, CNDP1, CNPY3, COL8A1, COLEC10, CSRNP3, CTSD, CTSE, CTTNBP2, CXCL12, DCAKD, DEPDC7, DHX34, DLX5,
DOK2, DOK4, DPY19L4, DRD2, DTWD2, DYNC2H1, ECM2, ELAVL4, EPM2AIP1, EPOR, ERICH2, ESF1, F2R, FA2H, FAM107A, FBXO21, FBXO43, FGD5, FGF9, FILIP1, FOXN1, GATA1, GFI1B, GLYR1, H2BC17,
HBE1, HBZ, HECTD2, HEMGN, HSBP1, HSD17B8, ICAM4, IFT70A, IFT74, IGF2BP2, INHBB, IREB2, ISYNA1, IZUMO3, KCNE3, KCNG4, KCNN4, KEL, KIF16B, KLF1, LAP3, LDHA, LHX1, LRRC34, LYZL6,
MAEL, MALSU1, MEGF10, MIMS2, MINPP1, MPV17L2, N4BP3, NCBP2, NCF4, NEFH, NEXN, NOL8, P2RX7, PADI2, PARP3, PCM1, PDE6G, PDZK1IP1, PEX11B, PEX14, PF4, PGF, PHEX, PHOX2B, PLEKHA5,
POT1, POU4F1, PPP1R1C, PPP3R2, PSMA8, PTPN22, PTPN4, RANGAP1, RCCD1, RHEB, RIMS2, RNF138, RNF222, RPL35, RPS12, RPS5, RSKR, RUFY1, RWDD3, SAA1, SCP2D1, SERTM1, SLC12A3, SLC30A10, SLC38A10,
SLC4A1, SMAD9, SMPDL3A, SPHKAP, SPSB2, ST8SIA6, STIL, STRA8, STX11, TAB3, TAF6L, TAL1, TBC1D22B, TDRD5, TGM6, TIMM17B, TMC7, TMED3, TMEM163, TMEM176B, TMEM35A, TMPRSS11E, TOP2A, TPR, TRIM7,
TRPM1, TSSC4, UQCRFS1, UXT, VTN, VWC2L, VWF, WAS, WDR62, YIPF4, ZBTB41, ZEB1, ZFAND5, ZFHX4, ZFYVE27, ZNF605, ZNF665, ZNF711

Decreased expression (274):
ADAMTS19, ADGRV1, ADNP2, AK1, AK5, AKR1B10, ALDH1A1, ALDH1A2, ALOX15B, ALPK2, ANKMY2, APCDD1, ARF3, ATP10A, ATP23, ATP7B, BAG4, BAMBI, BDH1, BICDL1, BMP4, BMPER, BOC, BPHL, BTBD2,
C1GALT1, C1QTNF3, C5AR1, CA4, CACNA2D3, CARM1, CARMIL1, CBLN4, CCN2, CCNL2, CD200, CEACAM1, CERS3, CFAP210, CHL1, CLDN23, CLDN8, CLDN9, CNTN6, COG2, COL11A2, COL14A1, COL4A5, COL5A3, CPA6,
CPT1A, CRACDL, CRIM1, CRIP3, CRYAB, CYBRD1, CYP7A1, DCT, DCXR, DDX4, DENND10, DIAPH3, DKK1, DKK2, DKK3, DMKN, DNAJC16, DNASE1L1, DNER, DPH3, DPP4, EBF4, EIF4A3, ELF1, ENO4,
EPB41, EPHB4, EXTL1, FADS6, FAM163B, FAM20A, FAP, FBXO11, FEZ1, FGD1, FGFBP3, FHL3, FJX1, FMO5, FNTB, FOS, FREM2, FRRS1, FXYD3, GDF10, GIPR, GJB4, GKN2, GLIS1, GSKIP,
HAP1, HIBADH, HNRNPUL1, HOXB1, HS3ST6, IFITM3, IL17RB, ILDR1, IRS1, ISLR, KBTBD11, KCNC2, KCNE2, KCNG1, KCNJ10, KCTD12, KHDRBS3, KIF21A, KIF26B, KLF5, KLHL21, KRT20, KRTAP13-2, KRTAP26-1, LAMB3,
LHFPL6, LMO4, LRATD1, LRIG1, LRRC49, LRRTM1, LSAMP, LUM, LY6H, LYPD6, LYPD6B, MAGIX, MAN1A1, MANBA, MAOB, MCM2, MCM4, MEAK7, METTL8, MGARP, MGLL, MID1IP1, MSMB, MSX1, MYL12B,
MYOT, MYZAP, NALCN, NAP1L4, NHERF1, NIPSNAP2, NLE1, NRP2, NRTN, NSUN2, NUAK1, NUP62, OAS1, ODC1, OGN, OLFM2, OSGEPL1, OTX2, OXSR1, P2RY6, PALS2, PAQR6, PAX3, PCOLCE, PDIA3,
PDK2, PDLIM2, PDP2, PECR, PERP, PFKL, PITX2, PMP22, POF1B, PON3, PPA1, PPM1J, PRDM1, PROCR, PRSS56, PSMA1, PSMA3, PTHLH, PYCR1, PYGL, RADIL, RAPGEF2, RASL11B, RBM39, RCL1,
RDH10, RDH13, RFXAP, RIPK2, RNF6, RPA3, RPAIN, RPRM, RPS26, RTEL1, SCN8A, SCO2, SERPINB5, SERTAD4, SGK1, SLC26A3, SLC30A4, SLC35F3, SLC36A4, SLC44A3, SLC9B2, SMARCD2, SNRNP25, SNX7, SP8,
SPAG1, SSH3, SSTR1, ST6GALNAC5, STARD8, SVOPL, SYT14, TAPBPL, TATDN1, TELO2, TENT4A, TENT5A, TGFB2, TGM3, TH, THBS1, TLE1, TLE6, TMEM116, TMEM170A, TMEM192, TMEM33, TMTC3, TSPOAP1, TTR,
TUBD1, TULP2, UBE2B, UBL4A, UHRF1, ULK1, USF2, USH1C, USP18, VIT, VNN1, VWA8, VWC2, WDR4, WNT5A, WRAP53, XIAP, YBX2, ZBTB7C, ZBTB8A, ZFP36L2, ZIC1, ZIC2, ZNF236
